Set: CRCGN016_MCF10A.TP53.M_24H:K14
Species: Homo sapiens
Database: Harmonizome dataset Carcinogenome Chemical Perturbation Carcinogenicity Signatures
Description: 1,2-dibromo-3-chloropropane 33.1 um perturbation at 24 h in MCF10A.TP53.M (Carcinogenome)
Set type: small molecule perturbation
Association: gene-small molecule perturbation associations by differential expression of gene following small molecule perturbation
Measurement: gene expression by L1000 assay

Increased expression (5):
KIF5C, BACE2, IGHMBP2, CNRIP1, SATB1

Decreased expression (16):
SLC35F2 ADI1 DHRS7 BID DDX42 COTL1 CANT1 ATG3 CDKN1B GDF15 SGK1 SLC7A5 RAI14 BPHL XPNPEP2 MT1X
